Organism: Homo sapiens
Source: Enrichr library LINCS L1000 Chem Pert
Set type: genes differentially expressed after treatment with a drug or compound
Resource: https://clue.io/

Up-regulated or higher (66):
- ACKR3 (atypical chemokine receptor 3)
- ADAMTS1 (ADAM metallopeptidase with thrombospondin type 1 motif 1)
- ADD3 (adducin 3)
- ADH1B (alcohol dehydrogenase 1B (class I), beta polypeptide)
- ARID5B (AT-rich interaction domain 5B)
- ASPN (asporin)
- ATP10D (ATPase phospholipid transporting 10D (putative))
- ATXN1 (ataxin 1)
- BCL6 (BCL6 transcription repressor)
- BNIP3L (BCL2 interacting protein 3 like)
- CBLB (Cbl proto-oncogene B)
- CDK14 (cyclin dependent kinase 14)
- CDK19 (cyclin dependent kinase 19)
- CDKN1B (cyclin dependent kinase inhibitor 1B)
- CLEC2B (C-type lectin domain family 2 member B)
- DEPP1 (DEPP autophagy regulator 1)
- DKFZP586I1420 (uncharacterized protein DKFZp586I1420)
- EIF1AY (eukaryotic translation initiation factor 1A Y-linked)
- ERBB3 (erb-b2 receptor tyrosine kinase 3)
- FABP4 (fatty acid binding protein 4)
- FBN1 (fibrillin 1)
- FOXN3 (forkhead box N3)
- HBP1 (HMG-box transcription factor 1)
- ID2 (inhibitor of DNA binding 2)
- IFI27 (interferon alpha inducible protein 27)
- IGF1R (insulin like growth factor 1 receptor)
- IGFBP2 (insulin like growth factor binding protein 2)
- IGFBP5 (insulin like growth factor binding protein 5)
- IRS2 (insulin receptor substrate 2)
- KIAA0485
- KIF5C (kinesin family member 5C)
- KLHL24 (kelch like family member 24)
- LGR5 (leucine rich repeat containing G protein-coupled receptor 5)
- MFAP5 (microfibril associated protein 5)
- MGP (matrix Gla protein)
- MMP1 (matrix metallopeptidase 1)
- NEAT1 (nuclear paraspeckle assembly transcript 1)
- NEFL (neurofilament light chain)
- NUPR1 (nuclear protein 1, transcriptional regulator)
- PAX8 (paired box 8)
- PBX1 (PBX homeobox 1)
- PDE10A (phosphodiesterase 10A)
- PIK3R1 (phosphoinositide-3-kinase regulatory subunit 1)
- PITPNC1 (phosphatidylinositol transfer protein cytoplasmic 1)
- PLBD1 (phospholipase B domain containing 1)
- PTK2 (protein tyrosine kinase 2)
- RPS4Y1 (ribosomal protein S4 Y-linked 1)
- RUNX1T1 (RUNX1 partner transcriptional co-repressor 1)
- SATB1 (SATB homeobox 1)
- SELENOP (selenoprotein P)
- SESN1 (sestrin 1)
- SMAP1 (small ArfGAP 1)
- SYNE2 (spectrin repeat containing nuclear envelope protein 2)
- TAGLN (transgelin)
- TCF4 (transcription factor 4)
- TJP2 (tight junction protein 2)
- TMT1A (thiol methyltransferase 1A)
- TNFSF10 (TNF superfamily member 10)
- TRA2A (transformer 2 alpha homolog)
- TSC22D3 (TSC22 domain family member 3)
- VAV3 (vav guanine nucleotide exchange factor 3)
- ZFPM2 (zinc finger protein, FOG family member 2)
- ZHX2 (zinc fingers and homeoboxes 2)
- ZIC1 (Zic family zinc finger 1)
- ZNF277 (zinc finger protein 277)
- ZNF423 (zinc finger protein 423)

Down-regulated or lower (76):
ACTN1, ALCAM, AMIGO2, AQP3, AREG, CCND1, CDC25A, CDC25B, CEACAM5, COL6A1, CTSZ, CYP27B1, DHRS9, DKC1, DKK1, DNTTIP2, DPYD, DUSP4, DUSP6, EGR3, EPHA2, EREG, FAS, FBP1, FHL2,
FOSL1, FSCN1, GLIPR1, HMGA2, HMGCS1, HNRNPD, HPGD, IER2, IER3, IER5, IKZF1, JADE2, JMJD6, KCNN4, KLF10, KRT81, KYNU, LDLR, LGALS3BP, LTF, MAFF, MAT2A, MCL1, MGLL, MOCOS,
MUC5B, MYC, NKX3-1, NOP16, NOP56, PHLDA1, PHLDA2, PRKAR2B, PRNP, RAC2, RRS1, S100A2, S100A7, SERPINE1, SFN, SFTPA2, SLC20A1, SRC, SRSF2, SRSF7, STEAP1, TGFBI, TMEM158, TOX3, TPM2,
TPM4

Set: LJP006 MCF10A 3H-GDC-0941-3.33
